TEX30
Homo sapiens, CM4AI KOLF21J CRISPRi Gene Perturbation Atlas, Harmonizome

Up-regulated genes (270):
CD52, CFP, GREM1, LCP2, GLB1L, NUP214, GPR150, CRYBB3, ROPN1, TM2D3, ATP13A5, CATSPER4, GOLGA8R, OC90, CD8A, TNNI3, AMIGO3, EIF2S3B, PIGZ, PEAK3, COL17A1, PRH2, PABIR2, C1orf141, GPR55,
SCIN, PAMR1, ALX4, SQOR, UBQLN4, CIB1, TIMD4, ART1, SLC38A8, SH3RF1, HSD11B1, OSGIN1, SMCO4, DQX1, SLC25A34, GIPR, SLITRK1, EFCAB3, DUOX2, KCNF1, APAF1, CD96, DNAH2, LRRC72, ACVRL1,
EVI2A, CES2, RNF168, SULT1A3, PGLYRP1, RGS9BP, TMEM220, ALG12, DMTN, CD27, PPP4R4, CSTL1, OTUB1, RNF227, RIIAD1, PF4V1, AGXT2, TMEM215, PPM1D, PDE12, PTPN7, AMPD1, LOC124903372, MAMLD1, ARHGEF15,
UPK3B, NOX3, SLC22A24, SLC22A13, TRPM4, ACSS2, TMEM278, MOGAT3, DCAF8, RPLP2, SLC28A1, IL24, GALNT5, ATP9B, CHD4, CARD18, ADRB1, ZNF831, BRICD5, B3GNT8, ITGA10, ARSF, TBC1D3I, UTS2B, SLC25A45,
CPXM2, GPR75, PSKH2, SLC7A1, CLCNKA, SPEM1, PCDHA6, VMO1, DDX60, WDR93, SLC49A3, NGEF, H4C14, C9orf152, ODF4, P2RX6, TMIGD2, ADH1A, ZEB2, PCDHB6, THTPA, RCC1L, C3orf22, CSTF1, NXPH4,
EFCAB9, SERPINB5, GALNT15, ROS1, DACT1, CD160, GUK1, SULT1A2, TWIST1, BPI, CHRM3, SLC9C2, PSTPIP1, C8orf89, ROGDI, LRRC36, FAM120B, KRTAP13-4, CXCR2, S100P, IL37, TSPAN1, LOX, C3AR1, CMKLR1,
AMER2, CCND3, ASCL5, PLCXD3, NUPR1, CCDC38, DUOXA1, WNT10B, XKRX, OCSTAMP, HGD, MEPE, NETO2, ZC2HC1B, GIMAP4, ETFRF1, PRG2, PIP4P1, UGCG, SCN3A, EPOP, SLC52A1, SLC27A3, GPRASP3, MYOF,
HES3, CLEC18B, CXCL5, MYO5B, FIBIN, CLEC4D, THEM5, MKRN2, RPL41, PITX1, G6PC2, HYPK, LAMB4, CLXN, RBM20, GLT1D1, TBC1D28, ATP1A2, ARMCX6, CFAP157, SLC61A1, NOS2, MMP10, KCNK9, IL1R1,
CYP26A1, OTOP2, SYT2, H3-7, TTC16, OR56A3, SLA, MS4A15, AKAP6, TDRD10, MYOCOS, SPINK5, KCNJ8, PLS3, F2, TTPA, NPIPA3, SOAT2, GK, WFDC6, KLKB1, TMPRSS13, TMCO2, FOXG1, CRYGN,
TEX36, MARK1, PCP4L1, RNASE1, ARPC5L, SMIM11, TRPM2, GPD1, LYG1, SMIM17, CYS1, IQCM, FBXL22, FOLR3, OSR2, OR1F1, SAG, FAM171B, SLC32A1, NKAPL, GP1BA, TUBA4B, GLYATL1B, STX11, ANGPTL7,
CLEC5A, SULT1E1, EIF3J, ERVH48-1, CHRND, NTSR1, MAP1LC3C, DHFR2, LTB4R2, NAPSA, PRELP, LRRC10B, GNAT1, SPDEF, CD80, WFDC13, JCAD, NDUFA6, ADGB, MR1
